Zfpm2 KO mouse GSE15078 sample 179
Mus musculus, Enrichr library Gene Perturbations from GEO

Study: GSE15078
Set type: genes differentially expressed after knockdown, knockout, mutation or overexpression of the named gene
Resource: http://www.ncbi.nlm.nih.gov/geo/

Up-regulated or higher (332):
Tmprss11e, 4930533B18Rik, 4932702P03Rik, Bmp7, Hyal6, B930042K01Rik, Gm15886, Nppb, 6330563C09Rik, Il7, Cfap70, 4930471E19Rik, Crh, Hmgb4, Kifc5b, Skap1, Plcl1, 4930578M01Rik, Vmn1r13, Gabrb2, AA763515, Gypa, Paqr6, Nefm, Dusp26,
Mug1, Klra15, Tm6sf1, Fabp7, Rd3, C77058, D530014G21Rik, Grp, 1700030J22Rik, Slc39a12, Clec2g, Thsd7b, D1Ertd705e, Mybpc2, Sry, Egr2, AU023386, C130090I23Rik, Nkpd1, Tmem200c, D3Ertd229e, Col14a1, Sprr2j-ps, Col9a3, Adam32,
Gpc5, Cpz, Sva, 9630021D06RIK, Ankrd34b, Tfcp2l1, Clec5a, A730041O05Rik, Mei4, Shox2, 4930429F11Rik, Omt2a, 4930429N05Rik, Kcnj14, Vwc2l, 1700047M11Rik, Spp2, Casp14, Grk1, Six6, Scgb2b27, Krtap15-1, Kctd16, Tasl2, Vmn1r186,
Pramel3d, Sult2a8, LOC100504348, 4930594M17Rik, Samt4, Capstert, Tnfsf14, Ttr, Dynlt2a3, SIGLEC5, Sult3a1, Hnf4g, Cdc7, Galnt17, Tll1, Casq1, Ddx43, D13Ertd37e, 2810471M01Rik, Kif14, Pard3bos1, C1qtnf3, Apof, Ear3, Capza1b,
Klk4, Tchh, BB144871, Gpr15, Cd24a, 5830432E09Rik, Nkx6-2, Tmem150cos, Gas2l3, Abca4, Khdc1b, Gjb5, Frmd3, Fam110c, Clec16a, 4930447F04Rik, Mucl2, Krt80, Synpr, Ccdc70, Areg, Reg3g, 2900027M19Rik, Prdm14, 4931431C16Rik,
Krt2, A930010G16Rik, Slc22a1, Eif1ad8, Zfp133-ps, Gm11346, Arxes2, Clic6, C79122, Nphs2, D0Kist5, Fbxo2, Lrp1b, Arsj, C87977, Slc12a8, Krt18, 4930526L06Rik, Lkaaear1, Ugt2a3, Obox2, Kcng1, 2210008F06Rik, Rmst, Jakmip2,
Tchhl1, A230059L01Rik, Gm11651, Tmprss13, F11, Rad51c, Gm4988, C76669, Tnni1, Cenpi, Htr1f, Gm3604, Fras1, Zfp936, Bco2, Nalf1, Cfap90, Mrgbp, Cldn8, Cd300lb, D4Ertd103e, Gm4787, Evi2a, Gm20383, Bst1,
E330037M01Rik, Il3, Plppr5, Clca2, Sack1e, Kcne1, Ano3, Lvrn, Gvin5, Serpina7, 1700054O19Rik, Myh7, Barhl2, C80278, Cabp1, S100g, 4931400O07Rik, Gm16794, Pcdh20, C85351, Glipr1l2, Gm4251, Cfap144, Nlrp4f, 2310026L22Rik, Erbb4,
Gm17308, 5730419F03Rik, 4921517D16Rik, Bub1b, C030040A22Rik, 5830453J16Rik, Sptlc3, Vmn1r46, Lrrtm4, Gm16316, Oas1d, Lama1, Pih1d2, Gzme, Prss28, Cd207, Cers3, Acta1, GM17776, Cyp17a1, Pak5, A530053G22Rik, Exosc6, 1700073E17Rik, Tnr,
Chl1, Tubb2b, Aqp6, Dmkn, Cyp3a41b, Ccdc201, Phka1, 4930535F04Rik, Csta1, Galr2, Mrgpra4, A930025H08Rik, Myl7, Epb42, Slc6a14, Tbr1, Rgs13, Trim40, Tfap2e, Dazl, Slc16a8, Nanog, Rab11fip4os1, Gm11627, Scd2,
C86753, Ankef1, Hemgn, Rab31, Ccdc17, Zfp735, Guca2a, Ear1, Dync1i1, 1700006F04Rik, Sntb1, Gabrg3, Obp1a, Nscme3l, AA414993, Gja8, Dnah7b, D9Ertd12e, Bhlhe23, Gm4871, Vmn1r90, Esco2, Ankrd7, Ankrd55, Haspin,
D10ERTD584E, Nrg1, Or13c7, G630055G22Rik, Tas1r1, 6530401F13Rik, D3Ertd547e, Hcar1, Spink4, 3110062G12Rik, A930033C23Rik, Luzp2, Slc6a20a, Bpifc, Slc24a2, 4930455H04Rik, Ms4a19, 6720407P12Rik, P3h2, Ska1, Apela, E130114P18Rik, Ccn4, Cabp7, 4930455J16Rik,
Zfp811, Myl9, Etos1, Slfn10, Fbxw14, Fshb, Akr1c18, Cts6, Pgap1, D13Ertd205e, Gje1, Kif2b, Rab3b, C86345, Sgpp2, GM20004, Vwce, Gm21283, Hsd3b1, Ripply2, Arhgap20os, 4933404M09Rik, Clhc1, PIH1D3, Prg3,
Gzmg, Clca1, Cep72, Adh7, Kcnk12, Sdr16c6

Down-regulated or lower (268):
1110015O18Rik, 1700007E05Rik, 1700007F19Rik, 1700016P04Rik, 1700019P21Rik, 1700022A22Rik, 1700061E18Rik, 1700104B16Rik, 1700109K24Rik, 2010320O07Rik, 2700089I24Rik, 2810049E08Rik, 3110080E11Rik, 3732407C23Rik, 3830408D07Rik, 4633402D09Rik, 4930402K13Rik, 4930432O09Rik, 4930440C22Rik, 4930442E04Rik, 4930512M02Rik, 4930572J10Rik, 4930579F01Rik, 4932441P12Rik, 4933412O06Rik,
4933416E14Rik, 4933417O13Rik, 4933427E13Rik, 4933431K23Rik, 4933431M02Rik, 5330403D14Rik, 5730409L17Rik, 5830431M20Rik, 6330415B21Rik, 6330576A10Rik, 9030407C09Rik, 9130004C02Rik, 9130007G19Rik, 9330185C12Rik, 9430021M05Rik, 9430031J08Rik, 9430053O09Rik, 9530036M11Rik, 9530036O11Rik, A530016L24Rik, A730009L09Rik, A730052K04Rik, AA517562, AA517858, AA522020,
Aadacl4fm5, Dcc, Acot5, Acsm5, Adam34, Adamts20, AI835735, Amacr, Ang, Ano10, Ano9, Aqp4, Arg1, Astx5, Atp6v0a4, AU014678, AU015228, AU018877, AU021720, AU022052, AU022706, AU022804, AU022882, AU045094, B130034C11Rik,
B230209E15Rik, BC100530, Bola1, C030023E24Rik, C030044O21Rik, C530045E16Rik, C77068, C78859, C79256, C80060, C80154, C85403, C86400, Cacna1s, Cbln1os, Cckar, Ccr3, Cd209e, Cdh7, Cdk2, Ceacam14, Celf6, Ces1e, Cftr, Chrm4,
Clca4c-ps, Cldn34d, Clec2h, Clec2m, Cpq, Cripto, Csta2, Cyp2d12, Cyp2d26, Cyp3a25, Cypt12, D130052B06Rik, D19Ertd79e, D1Ertd218e, D1Ertd86e, D2Ertd397e, D6Ertd160e, D730048M19Rik, D7Ertd413e, Ddx4, Defa4, Defb29, Defb41, Dennd1c, Dgkg,
Dlx1, Dmp1, Dsg1b, E230006M18Rik, E230032D23Rik, Eldr, Fam47c, Fbxw13, Fgf12, Fgf17, Frem1, Galnt3, Gata5os, Gfi1, Gipc3, GM10047, Gm10062, Gm10461, Gm13112, Gm16233, Gm19500, Gm19589, Gm2136, Gm3402, Gm4632,
Gm6150, Gm6936, Gm8709, Gm9744, Gm9933, Gml2, Gpr179, Gt(ROSA)26Sor, Gucy2e, Gzmc, H1f9, H2bw2, Hhipl2, Hoxc10, Hoxd9, Hsh2d, Il18r1, Il1rapl2, Il9r, Iqcf3, Kcnd2, Klk1b16, Klk1b3, Krtap19-3, Krtap3-2,
Lefty2, Lin7a, LOC100503456, LOC102635020, LOC102640985, LOC552873, Lrrc31, Lrrc34, Lrrc75aos2, Lypd8l, Mog, Mptx1, Msln, Mup7, Myf5, Myoz3, Nek11, Nek5, Neurod6, Ngef, Npas1, Or13c7b, Or4e5, Otx2, P2ry10,
Pabir3, Papln, Pate4, Pate5, Pcdhb14, Pdcl2, Pde4d, Pglyrp2, Phex, Pkhd1, Plag1, Plcxd1, Pnma2, Pou2af2, Ppp1r2-ps7, Pramel25, Prl4a1, Prl7a2, Prph2, Qrfpr, Rab26os, Rcvrn, Rdh7, Redrum, Retnla,
Rhox4e, Rmst, Rps16, Rspo4, Rxfp1, S100a7l2, Scn4b, Sh2d1a, Slc15a5, Slfn5os, Smc1b, Sntg1, Sowaha, Sox1, Sox30, Sox8, Sp8, Spmip9, Sprr1b, Stoml3, Sult1b1, Tacr3, Tas2r105, Tex56, Tmem232,
Tmie, Trim14, Trpc4ap, Tyw2, Uap1l1, Ube2d2b, Ugt2b37, Ugt2b5, Vmn1r41, Vmn1r47, Vmn1r48, Vmn2r129, Vnn1, Vwa3b, Wt1os, Xlr3b, Zfp593os, Zfp985
